# ACTR10

Organism: Homo sapiens
Source: CM4AI KOLF21J CRISPRi Gene Perturbation Atlas, Harmonizome

Up-regulated genes (87):
ADISSP, AKAP13, ALS2, ANXA3, AQR, ARB2A, ARMCX2, ARSG, ATP6V0E1, BBS9, BCAR1, CABLES1, CCDC88C, CDC73, CDK7, CENPH, CGGBP1, CHCHD6, CLDN7, COA7, COG7, CPEB4, DDX27, DIS3L2, DNPEP,
DYNC1I2, EDARADD, EI24, EIF2B3, FBXL5, GNL1, GPR156, GPR19, HADHA, HSDL2, IGSF21, IP6K1, MARVELD3, MIS18A, MOB1B, MPG, MRPS12, MRPS15, NAPG, NBDY, NQO2, NTRK3, OTUB1, PAPLN, PARG,
PHACTR4, PIGBOS1, PLCH1, PMVK, POMP, PPM1A, PRKAB2, PRR11, PXYLP1, RAB14, RASGRF2, RPP21, SAMD4A, SCAI, SH3BGRL3, SHLD2, SHROOM2, SIRAL1, SRGAP2, STAC, STIL, TEX14, THBS4, TM7SF3, TMEM132B,
TMEM14C, TMX1, TP53, TRERF1, TRNAU1AP, TTC7A, TXNL1, USP33, VPS13D, YIPF5, ZNF20, ZNF680
